Organism: Homo sapiens
Source: Enrichr library RummaGEO DrugPerturbations 2025
Set type: genes differentially expressed after treatment with a drug or compound
Resource: https://rummageo.com/

Up-regulated or higher (1499):
MTRF1, EPAS1, LMAN1, BUB3, NR2F1, PRELID3B, CTDSP2, CHMP4C, BUD31, PABPC4L, RCAN2, BASP1, SLC19A2, NECTIN3, SNAP23, TRMT10A, LENG1, DCUN1D5, MRPL47, SUPV3L1, TLK2, UTP11, IDI1, TPM4, PELI3,
TIPE1, MEF2A, SEC24A, RGS9BP, PARPBP, EMSY, PAXBP1, OSER1, TRAM1, DLG1, HCFC1, PLSCR1, ZNF706, PRADC1, RAB6A, EID1, RHOBTB3, BLOC1S6, DENND1B, NPEPPS, UBE3A, FSD1L, TRIQK, APBB1, OPTN,
L3MBTL3, TCF19, DIAPH3, DDX56, SOX12, FAM241B, CHMP5, IQCJ-SCHIP1, RPL34, RBM7, CD38, PHC1, SETX, SORT1, SF3B6, F2RL1, ZNF566, TMEM120A, TBP, CFDP1, CEP15, HERC5, RALGPS2, PPP2R3C, MISP,
CDH2, ZMPSTE24, TMEM68, TOR1A, NCAPG, TRIB2, FOXM1, SOAT2, STAMBP, RAD23A, SMAP1, KPNB1, QNG1, CATSPERE, PRIMPOL, SCG3, RB1, TCEAL6, CNOT10, PPM1K, ZNF212, UBA2, NOG, HPS3, ARL6IP6,
PLS1, CLCN2, GALNT3, HEY1, EIF1B, CENPQ, ZFPM2, SEH1L, MTRF1L, TNFRSF1A, COA6, METTL6, TBKBP1, COX18, PDZD8, FZD6, SLC35G2, CUL5, GCH1, CNN3, CSNK2A2, TP53BP2, SLU7, ZBTB2, CAB39,
COLEC11, PSMG1, ETS2, SOWAHC, NOLC1, MMS22L, TENT5A, ZBTB21, DISP2, NANP, SENP2, FAM171A1, UBQLN2, NXPE3, TIPARP, PHF8, SLC66A1, SMNDC1, MED22, ZBTB7A, STAU1, ITGB1BP1, THUMPD2, KLHL24, SCYL3,
CCNJ, PSME3, MYPOP, ZNF333, LRRC49, VBP1, SNRNP27, TMUB2, ZNF724, PHF1, DIAPH1, MCFD2, UBE2Q2, VMA12, SLC38A1, MRS2, NETO2, PHF21B, GABARAPL1, SCGB1D1, EPHA2, SIM1, SCD5, PTPN12, SLK,
NCOA4, OXR1, BCL10, DXO, CASP3, ATP11C, TOR1B, XPO1, PPIL4, UBR4, NAE1, MAD2L1, CREB5, VEGFB, KLHL41, TNFRSF8, ATXN2L, ERCC6L2, AMN1, AK9, FAM221A, HDAC11, SYP, MSX1, GOLGA7B,
ATP11B, NCOA7, DPY19L3, ZMYM2, PLEKHS1, HACD3, APLF, PNRC1, RPL17-C18orf32, MAGEF1, SERP1, TRPC1, HBP1, SLC39A8, DUSP8, RSL24D1, ARHGEF5, RAB24, SPINT1, TXNDC9, SLC38A2, HERC4, SH3RF3, SCML2, ACTR3,
FANCF, RIOK3, MAP2K1, TGFBR1, CABYR, ATP5F1C, ZFP91, WWTR1, SGK3, HSD17B12, DLX2, MFF, PPP3CA, RSL1D1, COMMD3-BMI1, PAXIP1, ARL2BP, IRF2BP2, GNAI1, CLPX, NBR1, SET, KIF3A, MAPK9, THAP5,
EEF1E1, CIRSR, FBXO41, RNF220, FBXO45, CEP20, PPP1R26, RNF44, TENT4A, GART, ZNF91, ESRRA, BRD10, DYNC1LI1, EIF3M, NAT8, NUP155, FDX1, CEP112, USP25, MPP3, TEAD3, GAS2L1, UTP4, HERC3,
WDR17, TMED2, ATAD3B, ESCO1, GAREM2, CCDC59, RPS6KA6, PIGA, RFNG, KLHL23, LHX4, SYT12, SECISBP2, CPSF3, ELF4, GFPT1, SNAP29, TMEM38B, HERPUD1, WNT2, VEGFA, KCNG3, CD24, ARPC5, ETFDH,
NAMPT, CD2AP, ZNG1F, GOLGA8H, NR2F6, EMILIN2, TRIM4, TMEM70, DCAF12, THAP1, SNX6, SVBP, BEX4, ZNF254, KRT19, QPCT, CASZ1, SMC3, LARP7, MMP24, GNL1, FAIM, RIPK2, AHCTF1, RNMT,
RAD18, TMED7, BAG1, LRRFIP1, DZIP1, NAA15, GBA1, CDR2, CELA2B, ARHGEF17, INTS14, CEP57, HSD17B7, LTN1, DDX46, TOMM70, ZNF850, SENP7, CCDC136, RRM2, RTKN, UTP23, ARF4, PTRH2, IDE,
DSTN, VSIG2, EIF1, FLVCR1, ZNG1E, YES1, LYSMD1, FERRY3, S100PBP, UBE2D2, UPF3B, MALT1, TWSG1, PRPF38B, PLP2, MTSS2, FAR1, FNTA, UBE2V2, LRP12, C15orf61, LGALSL, RIC8B, WDR48, PSIP1,
DDX50, MICU2, FAXC, ERI2, SATB1, ITPR3, TBC1D1, CDKN2AIP, PALLD, TBK1, ETF1, FAM91A1, FAM8A1, UBE2W, PMAIP1, PTTG1IP, MTDH, E2F5, MMADHC, EXOC6B, IFNGR1, RAB4A, HDIP1, JADE1, SEPHS1,
USP28, PPM1A, CHAF1B, CUL3, SEMA3C, CEP55, CDHR4, MYADM, SGPP2, SMIM29, GK, DENND4A, CNTLN, SIRT1, TTLL11, ABHD17B, PDE4D, PDP2, CALCOCO2, RFC3, ARID5B, GORASP2, EBF3, ZNF100, ZNF367,
CDK1, RAPH1, PTK2, GNPAT, ARCN1, UBIAD1, RHOQ, LEMD2, PDE8A, UHRF2, NPC1, UBE2Q1, VMA21, SLC39A6, RILPL1, HM13, HDGFL3, SKA3, GULP1, MARK4, SAMD1, NEIL3, MED30, MAP3K21, EXOC6,
TXNL1, FAM135A, PPIL3, ADAMTS1, NKIRAS1, LARP4B, TMEM97, XIAP, SPAG1, AKTIP, CCN2, CCNG2, RECQL, GDAP2, PGRMC1, PLA2G12A, SKA2, CTNNAL1, GPANK1, PLEKHH3, PIK3CG, SMC5, LRP11, TRMT6, HIVEP1,
RUNDC3A, ACTR2, PHF3, NPRL3, SAP18, MACO1, CCDC120, PDCL3, RHEB, CSGALNACT2, CLSTN2, TRMT11, CEP44, LMBRD1, CA8, GRID1, ZC3H12C, MFGE8, CUL4A, CEP85L, SEC63, ZBTB14, BCL11A, TTC17, AFTPH,
LARP6, AASDHPPT, PAX3, ADGRV1, RHOU, NUDT19, EYA4, RPRD1A, ITPRID2, ARAP2, CREM, SPRY2, IREB2, CLDND1, PELI2, SIAH2, ZMYM5, TCP1, PPP1CB, PDCD6IP, PAICS, SNX16, ETV1, PHF20L1, CCSAP,
PAIP2, IFNLR1, DZIP1L, MAOA, LSM8, TSPAN12, RPP14, TNKS2, CDC6, YPEL5, TM9SF2, CISD2, PLEKHG2, TBC1D3L, CENPH, RTL8A, DPEP2, PMEPA1, GTF2A2, AP5B1, ACBD5, BRSK1, NCBP1, PPP1R2, TMEM126B,
TMEM18, DAXX, F2R, MMUT, MUSK, BACH2, SNAP25, CPTP, GSE1, EIF3H, ARMH3, TGIF2, TOPBP1, VHL, EN2, CDC25A, COG5, AP3M1, ESRP1, ZHX2, MSH2, NAA20, SMAD5, RAI14, ACVR2B,
CCDC186, STMN1, SH3GLB1, ZBTB34, ZDBF2, USP36, LONRF3, CBR4, ROCK1, RADX, EIF2S2, MED8, PDK4, CKAP5, SPPL2A, LRP10, OSTN, KDM7A, PALB2, PRRG2, ZIC5, FAM13B, BTN3A3, SCMH1, UBE2A,
CCNB1IP1, C6orf132, EIF1AD, DIS3, PLTP, RABL3, QTMAN, PRMT3, PDHX, DDRGK1, DYM, ZFAND5, AK3, TMEM170B, SARM1, ID2, RIMS2, ERICH5, SPNS1, CAB39L, USP3, LRRC42, MAN1A1, KLF9, METTL9,
AP4M1, TOMM20, SMIM44, CENPU, DDX10, GPSM1, CYB5R4, SNX4, MECOM, NFKB2, CDC40, PTCH1, SPART, C4orf46, EPCAM, MSL2, WWC2, SMAD3, LRRC1, ELOVL5, MAP7D1, CBFB, DCAF16, HPRT1, CCDC191,
RNF8, ABCE1, GUF1, GPBP1, FILIP1L, FGF13, RTN4, CDKL2, CHIC2, CTBP2, GPRIN3, SCYL2, PIPOX, TMEM123, ANOS1, STAG2, SPATS2L, CD63, IER3, NSMCE2, VAV3, MCUR1, MTFR1, ENOPH1, CNPY4,
FKBP14, CHKA, STK24, RFC4, POLA1, CEP250, SAMTOR, GINM1, ARRDC4, NR3C1, ZNF518B, SLC9D1, YPEL2, POLR1F, URI1, GKAP1, ITGB1, CALU, HOMER2, TRPS1, AP3S1, EPM2AIP1, NDUFAB1, RNF169, CDKN2D,
LITAF, BTG1, DDIT3, HOOK3, GRPEL2, MBTD1, ADAM17, TES, TP53RK, NSD2, LYRM1, EDA, REL, HSD17B6, RMI1, KCMF1, LYPLAL1, SGCE, DHRS2, HOOK2, SPATA24, AP3B2, SCRN1, NSDHL, CDV3,
ZNF493, STK35, ZNF878, SGO1, ST6GALNAC6, TDRD3, PRPS2, LRRC34, CDH12, ZNF821, ARSJ, GOLGA4, RPL23, ZNF431, RBM47, PSMD12, FAM3D, AFF4, DIPK2A, MAPK8IP2, ELOF1, RCAN1, TRNT1, NAA50, PRPF40A,
OSBP, ADAM9, BNC2, PDXDC1, SP4, DIAPH2, ARFGEF3, ZDHHC5, RIPOR1, DNAJC27, PSPH, BRIP1, NDUFS1, INTS13, RDX, ID4, PCGF6, PPP6C, FILIP1, CLTRN, SMIM11, DEK, PJA2, C10orf88, UBE4B,
CDC5L, HYLS1, UBTD2, STK4, GRK4, TFRC, UBE2R2, GTF2H1, ZHX1, SHISA5, LYN, TAF1A, ZFAND3, RBMX, RALA, DYRK1A, CHORDC1, ZNF730, APAF1, ZNF700, MTAP, MAP6, TPT1, CUL4B, VEZF1,
MTFR1L, PDS5A, PODNL1, ZBED4, INO80, RASSF9, SUCLA2, SLC45A3, DEDD2, ELL3, NAA16, UGGT2, GALR2, SELENOS, KAT7, BAZ1A, ACAD11, TRPC3, MOB1A, SMARCA1, HDAC2, OSBPL11, MYEF2, BRD7, FZD7,
HSF2, SSR3, ZNG1A, PARP9, MAPRE1, DSC3, MPP7, ARMCX3, TRIB3, DCAF13, HMCES, ZNF85, GOLPH3, MLKL, MERTK, CASP8AP2, SKA1, FHOD1, ANGEL2, ACBD3, PHF23, ZNF407, ATG5, CCZ1B, SAMD4A,
NDUFB5, RAD23B, SRC, PBX1, IER2, ARHGAP35, ZKSCAN2, AIDA, ATG3, IPO5, PCDHB11, PRDM16, CDT1, RFESD, C17orf58, CCDC91, PTGES3, PCDHA10, RASGRF2, COPS2, MMP1, CDC42BPA, RPL14, AKIRIN1, CASK,
EAF1, MINAR1, GPD2, CIB3, DCPH1, KATNA1, CDC123, SGTB, ELL2, SOS1, TMEM165, RTTN, PDE5A, PIK3C3, RAB11FIP2, VPS26A, PPP1R15A, NOL9, HIVEP2, COPG1, HNRNPH2, SMAD4, BBS12, ZDHHC9, KPNA4,
NARS1, BEND4, SAP30L, ZBED11, LMNB2, IRS2, PARP14, TFE3, ZNF274, LRCH2, AKT3, ADSS2, MSANTD4, TCOF1, ZNF165, KCNK1, ELOVL4, MOB1B, PHAX, PTPN9, ZWILCH, UIMC1, ALDH18A1, ZNF43, ALAS1,
CAMLG, KIF1B, TAX1BP1, MXI1, ARID3A, EDEM1, FBXL3, SWAP70, ZNF516, ZBTB7B, COX11, ZNF507, NKX2-5, ZSWIM8, TUT7, MAP1B, MED13, QRSL1, MED12, AKNA, SIMC1, TMEM79, C4orf33, GNPNAT1, TBL1XR1,
VPS4B, B3GNT5, RAP2C, MOB4, RGMB, DENR, DUT, CNRIP1, SCML1, SHOX2, MARCKS, GLRX3, TIPRL, KIF16B, SCAPER, TEAD1, ZC3H8, GDPD1, C8orf88, PRG2, SLC39A10, GDF15, ZNF655, LTO1, INSR,
BARX2, ADNP, RARB, RB1CC1, NOL10, TRMT2B, MAFG, SPG21, NPPC, HMGA1, CHAF1A, HECA, RND3, ATAD1, PROB1, TBX18, SHLD2, TOB1, USP37, POLR1D, TMEM198, ZNF430, TANC2, TBL2, FAM219A,
KCTD15, EBAG9, VPS35, AGO3, HBS1L, HAUS2, PARD3B, TBC1D9, TCF7L1, HTRA2, NRAS, RPP30, JAZF1, RGL2, IL6ST, MSL1, IFRD1, HIVEP3, APPL1, FKBP2, RNASEH2A, SLFN11, SERTAD4, POU4F1, ZBTB33,
UBXN2A, NR4A3, PCNT, TADA1, KCNH2, NHLRC1, CHPF2, EIF2S3B, UFC1, ACADM, CNKSR3, MARK1, PDCD4, CIAO3, GOLGB1, SWT1, TRMT61B, TBC1D12, WWP1, GPR155, MSI1, ZNF671, PAX6, DBR1, SC5D,
ARHGEF2, OCIAD1, SMAD9, RIMOC1, YPEL3, OAT, CADPS2, NFIL3, MTFR2, GHITM, BAIAP2L1, HEBP2, PGBD4, RMND5A, FUBP3, GPBP1L1, WNT3, ALDH1L2, EIF5, DSCC1, TCAIM, MSMO1, MATCAP2, SLC2A1, NKAPD1,
YIPF4, CELSR3, SEC62, ACD, LACC1, TSC1, DNA2, SDCBP, IKZF5, PSME3IP1, HMGN4, ATG4A, PBRM1, BMAL1, CHST11, BAG3, SINHCAF, SAMD9, SLC4A7, RNF103-CHMP3, DEPDC1, FIP1L1, PPP1R9B, SDC4, WDR43,
TIAL1, UTP18, SNAPC5, EIF3E, NEDD1, CDKN1B, TMEM33, TCEAL1, NCOA6, SDE2, GNA13, TSTD2, BTG3, SOX4, NKX6-1, ATP6V1G1, SERAC1, TMBIM1, NR1D2, UBE2J1, CDS2, NEDD4L, IGF2R, DRAP1, SFXN1,
ACER3, RRAGD, PHF13, TAPT1, DGKH, DCK, GNAL, ABHD18, ZNF625, ALG13, CNST, PPP2CA, CD9, SBNO1, SAYSD1, PVR, PPA1, C6orf136, NFKBIL1, ANKRD12, NRG3, EPB41L5, PNPLA8, SANBR, ZNF557,
SLBP, PGR, BCCIP, BAG2, JPH3, PDCD5, TADA3, DHX40, HEY2, TATDN1, ECPAS, TRMO, KIF5C, SLC2A6, TSHZ1, BTBD3, NUDCD2, TM9SF3, SUPT3H, PIGP, RAB27A, DAND5, WASHC2A, GRPEL1, NDRG3,
GPATCH8, TAF4B, SP2, SAMD8, SPCS3, RBM18, ZFP36L2, ACOX3, CD55, TBC1D23, CLIC4, DONSON, LAMTOR3, RAB39A, PGAP4, NRP1, PLRG1, MARCHF7, UPF2, ZNF93, CLIP4, INPP5F, OSGIN2, HSPA14, ZDHHC20,
CARD16, DSPP, IFIT5, RAB12, ASDURF, TCF7, XBP1, UBXN8, SPCS2, MTO1, HUS1, ZNF335, ACOX1, GPR75-ASB3, USP32, NSRP1, B2M, TAB3, CAMSAP1, UGDH, DCTN2, NIFK, DOCK2, RNF149, MTHFD1L,
TOM1L1, RNF213, SOD2, ATP6V1C1, BZW1, PPID, ABCB1, MEX3C, HSBP1, MLLT10, RBBP8, TFAP2A, SEMA4D, BRSK2, MED10, YME1L1, ZNF8, ARID4B, SFMBT1, RLF, MASTL, SRP19, SAP30, BTN2A2, MAT2B,
DDX39B, DHX36, SYNC, ANKRD11, DYNLT3, ASAP2, GMCL1, KDM5B, CHD1, IQCB1, TSC22D4, LTAP1, DFFB, BCLAF3, CCNC, CAPZA2, MYO1D, PMS2, HAT1, ECHDC1, GDF9, FZD5, AMOTL2, ELOVL6, NDFIP2,
SLC3A2, ARFGAP3, NUDT5, MFSD8, CIP2A, SLC36A4, MAP1LC3B, ZNF558, SPIRE1, SALL3, ARL3, KDM6B, CEBPG, FAM156A, SRXN1, KDM3A, RASSF1, STON1, WDR76, PPP1R3D, CREBRF, GRSF1, IFIH1, HLA-DPA1, UGP2,
FBXO5, WASL, MIMS1, FAM89A, SOCS5, FBXO27, RAB5A, SRFBP1, PPM1D, BEX2, SLC39A7, PRDM5, ABHD17C, TC2N, RPL9, TAB2, ZNF639, ZNF143, KGD4, PLS3, PLEKHA3, WLS, JOSD2, CHEK2, NALF2,
LBR, SRPK2, ANKRD13D, EIF2A, TDRD7, RPF2, CANX, WASHC2C, GRAMD1A, OCLN, MAP3K14, UBE2D3, ZNF121, C5orf15, ZYX, TNN, ANKRD10, RAB11FIP5, RRP1B, CLCN6, DCLRE1C, GDF7, IARS1, ARB2A, SOCS4,
RORA, SELENOK, ATP6V1H, HSDL2, IPMK, SRPK1, LNX1, MON1B, NIPA1, WDR45, TXNDC11, CDC50A, ITPKC, BKGD, AGO2, STARD4, GLO1, NBPF15, SHB, PCDHB16, GOLM2, SLC25A33, PIBF1, NBPF12, PHLPP1,
STXBP4, ETV2, RSU1, SMAD2, ADNP2, ZNF236, DYRK2, RBPJ, STRN, NSUN6, DVL1, DBNDD2, ZRANB3, PHKA1, UBE2E1, LONP1, ARHGEF37, LZTS1, WAC, ADGRE5, MANF, SRF, AKIRIN2, FOXF2, BMPR1A,
CHAC1, DDX59, NUAK1, GOLGA7, MORF4L2, HACD2, PSAT1, METTL4, CEP89, GAPVD1, FNBP4, EPHA7, MEIOC, XPO4, ORMDL1, TMEM62, STXBP5L, ARAP3, SLC25A46, VAV2, JMJD6, RAB18, PHACTR2, DIRAS1, B4GALNT4,
PRR14, FBXL4, ERBIN, GDNF, KBTBD2, LRIG3, RAP1GDS1, BTN2A1, ZNF888, GMPS, ARL15, DUSP12, GFI1, C5orf22, EDIL3, ALCAM, ATP6V1A, P2RX5, CENPK, FAM20B, INAVA, DARS1, RNF182, TBC1D5, SLC41A3,
RNF38, C5orf24, KBTBD4, SHROOM3, TRIM11, SHTN1, RMC1, UNC50, OLA1, SCAMP5, RNF14, FBXO9, RIOK1, ZBTB10, TARS1, CNOT6L, DZIP3, PPFIA3, RWDD2A, NR3C2, PELO, PRDM15, EID2, GPR108, PLCL1,
EIF2AK2, PRKCD, ANO6, TMEM209, ZNF608, SMARCA2, SRSF4, C19orf12, FBRS, FBXL17, UPF3A, AVPI1, TRIM38, STX4, UBE2G2, FAM184A, GGPS1, MTMR4, PPL, SNRNP48, IGBP1, GNAI3, GTPBP10, CNOT1

Down-regulated or lower (1507):
FRS3, BMAL2, PTGFRN, CHCHD1, ELP3, GSTP1, KLHDC2, LZTR1, PPIL2, C1orf159, PITPNM2, PPFIBP1, UNC5D, MARS1, ABHD2, PFDN6, MAP3K6, SP8, GABARAP, PTPRA, ZNF551, TEDC2, PIGO, ADI1, ENSA,
SLC27A4, LONP2, GEMIN7, IFT46, ATF6, CPVL, SORBS1, SOX11, DENND4B, B4GALT7, TXNIP, TAMM41, FBXW9, SHPK, SPAG5, POGK, DMAP1, KIF13B, TMEM184B, NUP93, TERT, MAP3K4, SLC2A11, FCSK, ERLIN2,
FGFR3, BLMH, NUCKS1, KCNN4, RPS26, NLGN2, CERCAM, COPS7B, DDX41, HMGXB4, SOX13, GRAMD4, SUCLG2, NUDT3, PTRHD1, ZBTB47, NDUFS4, TRPV1, PPP1R12C, SIDT2, CBX1, POGLUT3, SH3BP5, PFKL, RBM25,
UBE2I, CHDH, CNNM4, CLN6, PEX26, MNT, CYRIA, TBPL1, GPATCH2L, GFRA1, PON2, CEP78, CNTN4, CDK10, IFRD2, LDLRAP1, FAN1, TSPO, KRI1, CTC1, NMT1, TRIB1, BZW2, COPS7A, YBEY,
KLF11, RBM10, TMEM41A, ZFTA, PGGHG, GRM8, QTRT1, BACE1, PDLIM2, ZBED6, SELENOH, ARHGAP44, KIF2C, SRSF3, CENPF, NEFL, ENOSF1, RPAIN, NHLRC2, A4GALT, UBE2O, SELENOP, PRPF31, DOCK1, DPF1,
ACOT2, YWHAG, BBS1, CACFD1, LTA4H, PIK3R3, MRPL46, NIPAL3, ZNF862, TSTD1, FKBP10, GOLM1, MMP24OS, PCBD1, ANKLE2, FBF1, NKD1, SLC12A7, VPS72, GPAT4, ABR, COQ5, ADAR, TCTA, RAB31,
KCTD20, PITPNA, ESYT1, TIMM21, TMEM109, SPRING1, VDAC1, C15orf40, UNC13A, KIF20A, MICAL2, MAPK1, ANGEL1, METTL1, ACOD1, MMACHC, ZKSCAN3, AMOT, ARHGAP1, CDCA3, RBL1, DGCR6L, CYP4V2, CTNNB1, S100A10,
TNFRSF19, MYO10, LZTS1, RXRB, NKAP, TK2, CPNE2, TAB1, HDDC3, TM7SF3, RSAD1, CARS2, TIMM9, SDK1, DCAF7, ARMCX2, MYO19, TAF6, HOXB6, KIAA0586, TSFM, PLBD2, SNRNP35, JTB, IGFBPL1,
TYMS, CUL9, ENTPD4, PRMT6, DDX51, DNAL1, WDR75, SPON1, GIT2, ZNF503, TARS2, SNX1, EMC1, LANCL2, ZSCAN9, MNMIP1, ADD3, H2AZ2, SPTAN1, ABCB8, RIPK1, S100A13, PES1, CAMK2G, SUPT6H,
OCRL, TUBGCP5, POLK, MTMR1, STRADA, RIMKLB, BAZ2A, SKIC8, SENP8, NYNRIN, AKAP12, EVI5L, PIAS3, UBE2Z, SUCLG1, OGA, ZNF839, TRA2B, EML1, FAM234B, MXRA7, TTL, ASRGL1, FN1, PFN2,
VWA5B2, GLB1, FKTN, P3H4, SLC9A1, ABHD14B, ATP2B4, CINP, NOTCH1, RANGAP1, ZNF573, JAK1, BIRC5, RTL10, DCAF8, ZBTB35, UQCRC2, CAMTA2, SMG6, TUBGCP3, BOD1, CALM2, HSD17B4, RPS6KL1, BCL9,
TIMM22, MRPS25, PCBD2, MAN2C1, DGLUCY, CCDC3, SMIM30, NDRG4, GSTZ1, YWHAE, TTC5, ZNF629, ALDH3A2, LTBP4, CSPG5, EIF4G3, EML4, RBM5, SPOUT1, BCS1L, CALM1, LY6E, DERL3, LSG1, RNASEH1,
SARAF, CNNM3, ERAL1, TAF15, ZNF74, SCGB2B2, SLC35F3, VCAN, HMGCL, UNC119, CRTAP, ZBTB39, PPIP5K1, CDCA8, WRAP53, VPS33B, CUL7, SLC25A23, APBB3, SLC39A11, SORL1, NDUFA12, APOBEC3C, ENTREP3, ASF1A,
EIF2B3, FAHD2A, MRPL58, ISYNA1, FAM120A, TENM3, THOC7, HAX1, NDEL1, RNPEP, FBXW7, SELENOW, MPDU1, DCTN1, ADAM11, CTCF, ANAPC7, ALKBH8, PLEK2, PAQR5, TIMP3, HOXA9, ZNF544, CLUH, GALP,
ZCCHC12, MKRN2, DPM2, PXK, MMP16, CLDN12, CUL1, ZNHIT6, EPHX1, CCDC117, XTBD1, SCARF2, DYNLL2, KIAA1143, SLC33A2, RPS27L, TRIP11, MAP4K2, DPH5, CCDC88C, RWDD2B, LENG8, MRPL54, GLI4, C1orf115,
ACADS, SLC6A4, FAH, HTATSF1, AGK, PRMT5, NDUFA1, PPM1F, CDK12, SETD9, C2CD5, ALDH4A1, RDH11, HOXB13, PSMB6, RAP1GAP2, MBTPS2, TMEM120B, UNK, PUS1, LAMB1, RAB3C, REEP5, FAM234A, CHST8,
CLBA1, TMEM39B, HSPD1, CILK1, HOXA13, MORF4L1, SPPL2B, RBBP7, MRPS33, PTPRZ1, METAP2, PARP1, RTN1, UCP2, GPX3, VAMP1, SPECC1, TTC19, CELSR2, GSTT2B, ZNF549, MLLT6, AMACR, RIOK2, C21orf58,
F8A2, GGA2, PRPSAP1, ZNF780A, DIMT1, SENP3, DDX1, RHOBTB2, NR2C1, MRPL19, NCOA5, PRRC2B, WARS1, IGFBP5, ACP2, COQ3, BCKDK, ATP5MC2, DPYSL2, SUMO2, FAT1, RASL10B, PI4KA, EFNB3, PIK3C2B,
DPH1, CDCA7, TTYH2, FKBP5, EVL, ARMH4, NSUN4, RNASEH2C, FBXO10, SLC5A6, ESPL1, EIF2B5, METAP1, NECAP1, ADAMTS5, OXCT1, CAMKK2, CCNK, ZNF616, BACE2, EXT1, DYNLL1, SGSH, CCND3, LAMA5,
BRD8, TTC8, SYMPK, CNTNAP2, CNIH3, GPATCH4, UQCR10, CNIH4, DBF4B, ENTPD1, BTBD6, JRK, JUN, SEMA7A, CDCA4, LIMK2, CHD8, KAT2A, LAMC1, NCOA3, CETN2, NFYA, SF1, WSCD1, B9D1,
DUSP12, RND2, COG4, IVD, KIAA1671, ENGASE, KLHDC9, GLMP, ARHGEF1, SFRP1, TMTC3, ZNF24, TUBGCP6, TUSC3, BID, NTN1, ABCA3, ZFYVE21, OSBPL5, FOXRED2, PRRX1, SNX18, KDELR2, ZDHHC22, ZNF589,
TTC12, MDC1, ANAPC16, DNMT3B, TCEA2, NEK3, F8A1, PCYOX1L, KCTD17, TEX2, PROC, VPS53, RNF187, NAAA, HGSNAT, TACO1, UXT, ALDH7A1, KBTBD7, USP46, CHORDC1, POLR3B, ASTN1, FAM120B, ADAM22,
CAPN2, CENPM, ARPIN-AP3S2, FAM217B, PARVB, PGAP3, VARS1, RAD52, ADAMTS17, PCBP2, SULT1A1, MRPL11, SCN9A, TLCD3A, GAS6, PELP1, TYW3, CCT7, TEP1, HMGN2, AGO1, TMEM177, DNMBP, MAP2K6, ZKSCAN1,
NDRG1, PDPR, PGBD1, SURF2, RBFOX2, DSTYK, NRXN3, GCN1, RAPGEFL1, PPA2, WDR54, DHX33, FKBP11, MRPL35, HSP90AB1, CLU, NOL12, C17orf75, TRIM41, AGPAT3, RTL5, MYCBP, COL4A1, ESYT3, MARVELD1,
ITGA8, IFTAP, KCTD12, ZNF32, GTPBP3, NDC1, SLC35A1, CD99, LPIN2, CYP2J2, SLC4A11, DPY19L1, NOPCHAP1, CHEK2, L3MBTL2, CSRP1, TYK2, ALDH5A1, RBM28, PARVA, TNFRSF10B, SLC7A2, SPTLC2, AARS1, SEC16A,
GTF2H4, TMEM168, UQCC3, EPHA10, WIZ, HPS4, NFE2L3, MED29, TBC1D16, MKX, NME1, TBC1D2B, TFCP2, PLK1, AARS2, PI4KB, GEMIN5, CCDC57, TM7SF2, ZNF33A, PSKH1, HEMK1, ATP6V1B2, MTG2, TUBA1B,
SMARCE1, DIS3L, MYH10, SEPSECS, MRFAP1L1, SUPT16H, FASTKD1, GCHFR, VRK1, SFT2D2, ATP9A, ABCB7, BOLA3, EPN2, AGAP9, SNRPF, IFITM2, ACP6, EIF4G2, ESCO2, PTGER2, HNRNPK, COL2A1, POFUT1, G3BP1,
NSFL1C, METAP1D, MLXIP, CREBL2, USB1, VASH1, OSGEP, FBXW8, CZIB, PODXL, DNAJC10, WDR59, FKBP9, VAMP2, ERG28, DUSP9, PA2G4, SULF2, ACSF3, MAST2, FAM168A, GGACT, CSTF3, ARFRP1, GPN1,
QDPR, FUS, SNUPN, NEU3, AMMECR1, TRIM14, DCP1B, STEAP3, HADHB, RPL4, COPZ1, ASF1B, CHD4, PYCR3, SEM1, HSPA2, AFF2, FBXL7, CBX5, DNASE1L1, RXYLT1, KBTBD6, SFPQ, TRIM45, PCNX2,
CABIN1, URM1, CCAR2, ADCK1, CDH15, BTNL9, TCTN2, CTPS1, CSRNP2, EPHX2, IPO8, FECH, AASDH, FKRP, ENTPD5, MORC2, NIPSNAP1, SLC35D2, NCLN, BNIP1, MINK1, SGCD, TMEM237, ABCB9, PYGL,
ARID1A, SMARCC2, MBOAT1, NUP210, KLHL15, VPS25, SSRP1, SSBP3, IGDCC3, ABCC5, AKAP3, SNX17, DMAC1, TXLNA, EFR3B, ZBTB48, HDAC8, PABPC4, STK36, TMSB4X, PCNX4, DNAAF10, TRPM4, CSDE1, TGDS,
PPP1R13B, NEK7, TTLL10, PACS1, CA12, GABPB2, FSTL1, TMEM106C, ZNF229, LRP6, FAM78A, CCDC22, ATP5MC1, RAB15, MSN, DDX54, SPINT2, EIF4EBP2, SNRPA, TMEM231, PEX13, ADAM8, AKR1B10, HIRIP3, CES3,
SEPTIN8, SRSF5, PTK7, ACTL6A, AMBRA1, DDX23, SNX19, SERPINA2, GSTCD, POGLUT1, TMEM254, MYD88, MRNIP, AGRN, ADGRL2, ZNF30, SRSF6, PIGW, TSC22D3, SLFN5, STING1, ZC3H7B, TMED1, CEMIP2, KATNB1,
NBAS, CNTROB, SUMF2, ZNF619, OST4, NUP205, XRCC6, CCDC25, FMNL3, SH3BGRL2, POLR1A, BMS1, TELO2, QSOX1, RAMP2, ARAP1, MICALL1, SMC1A, HSDL1, ELAC1, PFDN5, ALDH6A1, MAP3K12, CNOT4, HDHD5,
TRAM2, RBM8A, HSPA8, POMT2, DESI2, GEMIN6, PRMT7, IFT56, PCP4L1, CDK16, NCOR1, PBK, P3H3, BCAT2, IRS4, MED23, PRKAB2, USP40, TMEM245, EPB41L2, FAM229B, POP5, SDSL, IFT140, TTC28,
ADARB1, F8A3, EGFR, MRPL9, TMCO6, ELAC2, PXMP2, NIN, SHF, SAAL1, STAT2, ZNF837, GGCX, H3-3B, PDSS2, SNAPC2, GALNT2, HS6ST1, RRP15, DUS1L, PBLD, ALDH9A1, TCHP, STX8, CMTR1,
TMEM250, HMGA2, THNSL1, TSEN2, PAPLN, OMA1, GPHN, LAMA4, ZNF580, PLAT, TEX14, NSMCE4A, ATP10A, ZNF774, CRK, ENDOV, PIGU, IBA57, ZNF445, AK1, ENDOD1, LAMA1, VARS2, STK33, ZZEF1,
WDR90, NCAPD2, CTSB, ALG10B, ZNF569, ADAM19, NCBP3, SF3A1, REX1BD, TTC27, ANKEF1, ST3GAL3, SAP30BP, CDC42BPB, CHMP7, SESN1, RBBP9, ZSWIM5, VPS39, SMARCB1, MAP4K1, STOML1, PIEZO1, TTC4, NKIRAS2,
PCID2, TOP3B, COMMD2, SF3B3, MRPL48, WDR36, ZBTB8B, PLAGL2, VTI1B, HDAC3, NGFR, EFTUD2, CDPF1, PEMT, PRRT3, MYCBP2, HEATR5A, STX16, SMYD4, POLR3D, CERK, RNF26, KIAA0319L, CEP290, UBB,
MDH1, ACTR6, BSDC1, FAT3, SLC43A2, DGCR8, RNF185, LLGL1, PLSCR3, BAIAP3, EP400, MACF1, PTPN18, CORO7-PAM16, SLPI, GLIPR2, EXTL3, OGFOD3, WNK1, CRYL1, BLCAP, SLC16A9, ZMYM3, PLCG2, ZNF596,
LTB4R, ANKRD46, ITPRIPL2, PSMD3, AMPH, MIS18A, COA1, STK10, SGSM2, SDC3, FANCM, GGT7, TRIM44, INO80C, ACADVL, NALCN, TPST2, RBMS2, TXNRD2, SMG8, NID2, SPAG7, ZC3H10, DHRS4, AAAS,
GCAT, HSPA12A, TLN2, PYURF, LACTB, ZNF772, PRPF8, NCKAP5, HIPK2, SRSF2, GEMIN4, DUSP3, HNRNPA1, ZWINT, ZMYM1, ULK2, CPT2, XPO7, DHRS4L2, IPO4, ANKFY1, KLHL17, UNC13B, MOB3A, GLB1L2,
ILK, TMOD2, SEL1L3, PXDN, VWA8, MT2A, MICU1, CASP7, ATPAF2, TRIAP1, CYB5R5, FHIP2B, MRPL1, SLC7A8, DPF3, VPS52, ADAMTS15, LARS2, ABHD4, SYNJ2BP, EWSR1, TMEM167B, LRCH4, NDUFA9, MBLAC2,
MED20, MLEC, ULK3, ZFP62, MYO5A, ZDHHC2, DBN1, TOMM5, ATP13A2, TAF9B, DNAJC6, AHNAK2, ASIC1, ANKRD52, ZHX3, ZCCHC24, ZMIZ2, RTCB, VSTM4, C12orf43, NDUFS2, TEX30, MSH5, WDR91, INA,
LAPTM4B, XPR1, IDH2, FYCO1, RAB13, ANXA6, PLEKHB2, G3BP2, TMEM164, GTF2I, FLOT1, HMG20B, KRTCAP2, MAPK11, YLPM1, TMEM167A, ANKMY1, ARL6IP1, MIMS2, GAMT, CLPB, COL6A1, GTF3C3, SEMA4F, DLST,
RNASET2, WDR19, CHTF18, USP9X, PDCD11, ANAPC5, TIGD2, NUTM2A, PRPSAP2, COQ6, TBCCD1, ZNF354B, HOXB3, PCCB, COL14A1, CDH24, ALAD, TMEM175, SELENOF, ZFYVE1, DDR2, CDH11, EFNB1, DAAM1, RPS6KA4,
LGMN, FASTK, ATPAF1, TOM1L2, MAPKBP1, ARL6IP4, HADHA, TEX261, LIN9, LIX1L, ACTR10, CPSF4, HIBADH, EFHD1, GPAM, INTS5, MEGF8, IPO9, RCOR1, SYCP2, HGS, POLD2, SLC35B4, ZBTB9, AKR1A1,
FGFR1, EMC10, DPH6, SNAPIN, POLR1H, CEP164, ACAD8, BACC1, FN3KRP, USP25, GNPTAB, TMEM132A, HGH1, HMG20A, LAMTOR5, MACROH2A1, NDUFC2, DNAJC16, ZKSCAN4, GPC3, TMBIM4, EEF1AKMT2, NVL, COQ8A, SSBP4,
MRPL39, SLC5A3, TMED8, USP48, ABCD4, PRKD2, PRCC, TAFAZZIN, OTX2, TRIM28, TTC31, PIGS, ZSCAN21, CUX1, ZSCAN25, TRIM62, OPHN1, ERCC1, COG2, CALD1, SRP68, STK25, PTCHD1, EI24, DHX16,
ACACB, METTL26, GSTK1, ZNF22, TENM4, RCBTB2, UNG, SUSD5, ZNF664, DBF4, RPL22L1, PPRC1, ASAH1, HIF1AN, SELENBP1, NOL6, RAN, TCTN3, NXPH4, PPIC, RNF34, MSRB3, NEURL4, NUTF2, NDRG2,
PRR13, VPS54, ZNF70, NUTM2D, RNASEH2A, BIN3, TKFC, CCND1, EEFSEC, DPYSL3, LAS1L, ZNF354C, CLYBL, VPS41, HYAL2, PLEKHM3, SH3PXD2B, ITGA4, URGCP, DOCK5, ZNF184, PHKB, OSBPL7, NOAZFP, SNRPD3,
MGST1, LIMCH1, VANGL2, PM20D1, FAM120C, EEF2K, TTPAL, RUSF1, CHURC1-FNTB, TRAPPC14, TAF1, NEK2, FLRT2, NLRP4, COX16, CPNE7, BCORL1, SHISA2, DTD1, DYRK4, PGM1, CALCB, ERBB2, GLS2, DARS2,
TPM3, CYB5R1, SYNM, LRR1, CTSO, PTGES2, ACIN1, AQR, CENPS-CORT, BRD3OS, AP3S2, NOTCH2, PEX11B, CALCOCO1, TONSL, NME4, PRX, WDR73, PPT1, DDX24, ATXN10, FBN2, CCDC85C, COL6A2, ASAH2B,
LGI2, IL1RAP, PAFAH1B1, TNRC6A, GGA3, PEX19, SALL2, COA3, AURKB, MOSPD1, TECPR2, MIPEP, ZNF211, RNF135, ITPR1, RNF115, PSTPIP2, MPRIP, RAD54L2, ENPEP, BICD2, ATF7IP, BRPF3, MRPS11, SDK2,
ETHE1, ST20-MTHFS, CCDC34, MAGED1, TP53, LSM14B, RIN3, TRDMT1, UCKL1, ERLIN1, ZNF141, NEFM, TAX1BP3, YPEL1, ZNF517, PINX1, DCAF5, TARBP2, COXFA4, SAR1B, FARSB, PEG10, DEF8, JAGN1, TIMP2,
DRG2, UBE2D4, WDR11, THEM6, GLYR1, CELSR1, FAAP100, EIF4A1, COL4A5, RNF167, PIGY, UBTF, PUF60, FGF13, AREL1, ZNF239, AARSD1, VKORC1, PROSER3, LOXL2, MYOM2, GALNT11, PLEC, PAQR6, ZDHHC16,
TUBB, OBSCN, ZNF599, MYO1E, UNC119B, PTPRM, REXO1, EIF4ENIF1, GORASP1, ATF5, ARF3, MKS1, ZER1, AKAP10, WDR70, CYFIP1, TEDC1, GLDC, PTPRS, MUTYH, PFKFB2, TRIOBP, SELENON, RSRC1, POLR2A,
LUC7L, NDUFA5, THRAP3, TIMELESS, RBM15, IKZF4, CRCP, SRD5A3, KRTAP11-1, AAR2, SCARB1, LRIG1, SCRIB, CYB5D2, IFI27L1, AUP1, PITRM1, PPP6R2, ASB13, DHRS11, GREB1L, TBC1D13, RHBDF2, SHMT1, MXRA8,
RRP8, SORBS3, PLAGL1, RIOX2, MRTFA, PYGB, ANKRD40, PLXNB2, MXD3, LSM10, SMARCD1, SETD1B, ADGRA3, TMEM98, CDCA2, SERPINH1, PSMD5, MRPL16, CNOT7, MTA1, SLC47A1, MEN1, R3HCC1, CIZ1, GID4,
TMEM242, XK, GDPD5, VANGL1, FXYD6-FXYD2, ERMAP, MRPS16, C1QBP, GALNT17, MRPL44, SPA17, PLCE1, PFAS, MRPS26, POFUT2, MRPL40, CPM, FGFBP1, NPTXR, MTCL2, THG1L, PCSK6, MED31, PIMREG, CHURC1,
KAT14, NCAM1, CIRBP, DHDDS, PCDHGA11, ACTN4, SGSM3

Set: GSE158834 1 V 8 PALMITIC ACID HUMAN
Study: GSE158834
